# CPC008 HEPG2 6H-mls-0437633.0003-10.0

Organism: Homo sapiens
Source: Enrichr library LINCS L1000 Chem Pert
Set type: genes differentially expressed after treatment with a drug or compound
Resource: https://clue.io/

Up-regulated or higher (48):
- CDKN1A (cyclin dependent kinase inhibitor 1A)
- CHRD (chordin)
- ZNF783 (zinc finger protein 783)
- CD320 (CD320 molecule)
- AHSA1 (activator of HSP90 ATPase activity 1)
- RBFOX1 (RNA binding fox-1 homolog 1)
- IFNA2 (interferon alpha 2)
- CPNE3 (copine 3)
- AURKA (aurora kinase A)
- ATP2B1 (ATPase plasma membrane Ca2+ transporting 1)
- CMPK1 (cytidine/uridine monophosphate kinase 1)
- ESR1 (estrogen receptor 1)
- TIPARP (TCDD inducible poly(ADP-ribose) polymerase)
- AMZ2 (archaelysin family metallopeptidase 2)
- ADA (adenosine deaminase)
- CD6 (CD6 molecule)
- EPB41L3 (erythrocyte membrane protein band 4.1 like 3)
- CDC40 (cell division cycle 40)
- PUS7L (pseudouridine synthase 7 like)
- FPGS (folylpolyglutamate synthase)
- ADRA1A (adrenoceptor alpha 1A)
- CHD5 (chromodomain helicase DNA binding protein 5)
- ZNHIT2 (zinc finger HIT-type containing 2)
- ATP2B2 (ATPase plasma membrane Ca2+ transporting 2)
- KDM4C (lysine demethylase 4C)
- ZNHIT6 (zinc finger HIT-type containing 6)
- ITGB3 (integrin subunit beta 3)
- CASP6 (caspase 6)
- ZWILCH (zwilch kinetochore protein)
- DYNLT1 (dynein light chain Tctex-type 1)
- POLD4 (DNA polymerase delta 4, accessory subunit)
- PLSCR4 (phospholipid scramblase 4)
- DENR (density regulated re-initiation and release factor)
- CPSF7 (cleavage and polyadenylation specific factor 7)
- RAB11B (RAB11B, member RAS oncogene family)
- POP5 (POP5 ribonuclease P/MRP subunit)
- ACTR1A (actin related protein 1A)
- CASKIN2 (CASK interacting protein 2)
- DEXI (Dexi homolog)
- UTP25 (UTP25 small subunit processome component)
- CLINT1 (clathrin interactor 1)
- ACSBG1 (acyl-CoA synthetase bubblegum family member 1)
- IL6ST (interleukin 6 cytokine family signal transducer)
- CEP97 (centrosomal protein 97)
- NMT1 (N-myristoyltransferase 1)
- ZNF79 (zinc finger protein 79)
- CMA1 (chymase 1)
- S100A6 (S100 calcium binding protein A6)

Down-regulated or lower (50):
ARHGEF18, PNLIPRP2, DR1, LILRB3, MTCL1, OR10J1, ST7, DRD1, TANC2, NRG1, BCAT2, ARHGAP19, B9D2, PMPCA, BABAM2, ITGB3, HUNK, LIN7A, BBIP1, NR2F6, GFAP, TALDO1, XK, SLC27A3, CD7,
ZNF821, DDB1, KCNF1, ZNF132, BZW1, TFPI, AGXT, TM4SF1, EYA2, DBI, GGA2, AP3S2, GM2A, LDAH, TCF12, GPRASP3, ALOX5AP, ITGA2, PKLR, PRNP, BTF3P11, ST3GAL6, PTPRC, ZNF83, CPB2
